Perturbed factor: ZNF746 (DataSet_03_293)
Species: Homo sapiens
Database: KnockTF
Method: differential expression after knockdown or knockout of a transcription factor or cofactor; direction is not given

Most changed genes, in the source's order (500):
RNASE11, LRP2BP, RYR3, FLJ45079, CR1L, MIR1-1HG, RHO, NOX3, CDH19, GPR149, ITGAL, AADACL4, CDH17, TNFSF18, COLEC10, CYLC2, SLCO1C1, RGSL1, ABO, SNURF, THSD7A, B3GALT5, NXF2, TNFRSF11B, MYL3,
LOC338817, SSX1, KRT82, LILRB2, IFNA22P, GCKR, IL5, LOC400940, PRNT, LOC286359, DMRTC1, FSHB, ANKRD1, TAS2R38, FOXE1, BRINP3, FAM107A, OR13H1, SRSF12, ARHGAP27P1, NXPE1, LOC253573, GNB4, CD7, IGFL4,
CHAC1, C2orf78, IL12B, RNF183, TTC29, OR8B4, SLC36A2, BMP15, MEOX1, NLRP10, ANGPTL2, HPGDS, LMOD2, DLL4, TP63, RIPPLY1, ERICH6, COX7B2, SLC39A5, COL1A2, AWAT1, SCUBE3, MEP1A, DRD2, KLF15,
POU2AF2, PLCZ1, OR1D5, HHLA1, IL21R, HRH4, GUCA1C, SPATA31A1, TRIM22, WIF1, MPP4, SYT11, CYP2E1, NRROS, LINC00589, GBP2, DLEC1, RSPH10B, CSPG4P1Y, OR2AE1, CXCL14, HTR1A, RDH8, PDE1B, AQP6,
PLXDC2, IFT57, OR10G3, CGA, FABP12, OR5B17, AWAT2, DYDC2, SNORA77, SERPINB10, RTP4, DEFB129, PRSS38, KCNV1, SIRPD, TREML3P, OR7A10, ASB5, TNFRSF9, ANKRD22, LOC200772, FZD10, IGSF6, N4BP3, LRRC74A,
ADH1B, RHOXF1, ASCL3, APOA2, S100A9, ZNF487, CYP26B1, WT1-AS, LIPI, HHIPL2, ZBTB12, LCE2B, LOC150568, CHRNA2, SYT5, HS6ST3, LOC100240735, TMEM176B, HOXD1, DEFB133, LOC415056, SERPINA13P, IFNE, OR2A5, FLJ39080,
CHRNB2, FTLP10, FCRL4, PRR30, UBQLN3, INSRR, TSPAN8, TEX19, EPHA6, SLA, LOC285965, CFAP141, STMN2, OR8K3, BBOX1, C14orf119, SMIM24, ARMCX1, CASQ1, POM121L4P, MMP13, KRT37, STK32B, CNR1, CACNA1E,
ABCA6, SH3RF3, STYXL2, GDF6, PPFIA2, TMPRSS5, DEFB106B, SLCO2B1, BSX, NUDT9P1, SLC9C1, PIK3C2G, PRB4, CACNG3, DCDC1, DAPP1, GRID2, DNAJB3P, EME2, CCDC185, OR4N3P, NPVF, PNLIPRP3, PLA2G4D, HTRA4,
SPMIP4, AIM2, GHRH, SLC12A3, PLSCR4, BCAS1, RAB9B, ANKRD35, OR5AR1, YWHAH-AS1, MAP3K13, CDH7, FEV, PKDREJ, FRRS1L, SSX2, TMEM130, LOC440900, NDP, RPGRIP1, LOC153910, MSLNL, OR7D2, SIT1, ZNF750,
SOHLH2, ATOH1, LOC146336, TMEM198, HSF2BP, SLC47A1, MOGAT1, LRP1B, APCDD1L, DGCR5, C6, TMEM132E, MRC1, SALL1, ITLN1, IQCF6, OR5P2, MSTN, DNASE2B, ZNF570, RSPO1, AHSP, C12orf56, PLSCR5, CDRT15P3,
NOX5, BTG4, PLA1A, BRS3, LOC285972, TRIB3, XAGE1A, OR7G2, ICOS, DBX1, PIK3R6, CUBN, CNTN1, OR52B2, LINC01559, WNT9A, DEFB104B, EFNB3, TDRP, DHRS9, LOC401052, CHRM3, ABCB4, SPARCL1, TFPI2,
C1orf94, ASCL2, EFHC2, PRAMEF7, GAB1, CPEB2, AMPH, CFAP206, LOC400654, NLGN3, LY96, LOC100128164, MNDA, SLC1A2, IL22RA2, ABCB11, RNF186, IRF2, DEMA1, SORBS2, MMP20, DCAF4L1, DNER, STPG2, INS-IGF2,
NEU2, FMOD, USH2A, CXorf65, CCL11, SFTA2, LOC100289650, RBBP8, FCN2, WFDC10B, TNN, NFASC, PCDHB9, CMKLR1, SLC51A, C1QTNF9B, OR4M1, KIF25, SLC46A2, ZNF563, MYLK4, LOC283731, DTX3, LEMD1, NPTX1,
NRN1, MIMT1, PNLIPRP1, FAM27E5, CXCR2P1, LINC02870, DUOXA2, GPR45, DEFB125, LRRC43, H2AP, FBXO32, CD248, ZNF423, ELF5, IL19, TCP11L2, OBP2A, ACSS3, KCNE4, KRT42P, ZDHHC19, MPZL3, AQP2, LOC644189,
BTLA, OR8K1, PKD1L1, TRIM58, AGMAT, WFDC11, NEUROG2, PDZD4, TEX13A, DLX6-AS1, TAT, ABCA1, GPM6B, AVIL, PAGE3, RAB34, HSPB7, IFI16, LOC375196, CIMIP1, TRPV5, CLEC6A, LIMK1, CLDN1, NTF3,
GPX3, SLC12A5, OR51B5, RUNX1-IT1, CYSTM1, ZNF404, ABHD12B, SOX10, SAMD9L, IL12RB2, KPRP, KRTAP3-2, VRTN, RS1, IGFBP5, DNTT, LOC442497, FGF20, BLNK, GARIN1A, BTBD19, REG1A, OR4E2, LOC286094, ANK3,
FUT2BP, SERPINF2, SOWAHB, FNDC1, ARL14, LOC100131691, NEBL, UTS2B, DEFB121, RGS22, TCERG1L, BCO1, PIK3R5, LOC100271836, MLC1, OR56A4, NXPH2, TG, DCDC2, C22orf42, SNTG2, CXorf58, SIGLEC7, SVEP1, C14orf39,
BEST1, VSIG4, DDIT4, HOXD12, TPH1, LRRC34, PLVAP, DLL3, LOC147670, LRRC24, S100A7P3, IGFBP1, KCNJ1, OR52B4, OR2C1, LYPD2, TRIM50, TSGA10, MMP10, GUCY2C, GABRA5, LIPF, ACVRL1, SLC12A1, IL13RA2,
PLPPR1, SLC15A2, TRIM55, REG4, PGLYRP2, FAM43B, LOC645591, SEPTIN14, RPRM, WFIKKN2, GLS2, BCHE, NRP1, PI15, MMP1, TSIX, HNF4A, KCNIP2, EEF2, TNFSF13B, VSIG1, NXNL1, LOC283481, DTHD1, AGTR1,
IGFL3, DEFB127, GAPT, ASPDH, EPB42, HTR3B, TAF9B, TNNT2, QRFPR, LOC100134368, LINC03040, GPIHBP1, NIBAN3, SERTAD4, AGR2, LIX1, SHE, HOXD13, CACNA1F, NPY2R, LOC338758, CD8B, ZBTB18, SIGLEC11, CA9
